# Up-regulated Genes In The Heart Of HD Q175 Mice PMID26900923

Organism: Homo sapiens
Source: Enrichr library HDSigDB Human 2021
Set type: gene signatures collected for Huntington's disease research
Resource: https://www.hdinhd.org/

Genes (33):
ENTPD4, RBP4, SCD, HEATR5B, CDO1, CES1P1, GSTA2, CLSTN3, GSTA5, RHBDL3, GALNT11, GPX8, GSTA3, NDRG4, ARMH4, RBPMS2, CA5B, IGSF9B, SPCS3, TSC22D1, SYDE2, DIO2, ABHD1, FBH1, GSTA1,
PPP1R3C, GTF2E1, CORIN, ARHGAP24, NPPB, ASB10, CES1, S100B

Study: PMID:26900923
